Gene list: Genes Down-Regulated In iSPNs Of 6 Mon HdhQ50 Vs HdhQ20 PMID32681824
Species: Homo sapiens
Database: Enrichr library HDSigDB Human 2021
Study: PMID:32681824
Set type: gene signatures collected for Huntington's disease research
Resource: https://www.hdinhd.org/

Genes (77):
ALOX15B, S1PR1, ELMO1, WNK2, TMEM198, WDTC1, AGO3, MIB2, PPP1R12B, FMNL1, KPNA6, ATP10D, ADCK1, LEF1, COPRS, HCN3, SPSB1, STK36, HEATR5A, IL11RA, PON2, SPHK2, DPH1, HMGA1, PIM1,
SORBS3, ABTB2, MTMR11, SNRNP48, OPA3, DCAKD, ITPKC, ZDHHC18, MED25, PCDHB5, USP10, PFKFB3, PPP1R18, KIAA0232, ACP2, ASB2, CD9, SIK2, ACSL6, NECTIN1, TRPV6, ABHD8, PLEKHB1, CRY1, RGS19,
KISS1R, PAN2, P3H4, ZFHX2, PLK3, TRIM9, UBASH3B, LETM2, TBC1D16, BCAN, TRA2A, PTPRA, ZCCHC2, SRRM3, DDX23, DNAJB5, FAT3, WDFY2, BCL2, ACOT11, LSM2, ETFDH, LRP4, EP300, SETD7,
COBL, TM6SF1
